Organism: Homo sapiens
Source: Enrichr library L1000 Kinase and GPCR Perturbations
Set type: genes differentially expressed after knockdown, knockout, mutation or overexpression of the named gene
Resource: https://clue.io/

Up-regulated or higher (300):
AANAT ABCB11 ABCC3 ABCC8 ABHD14A ABL2 ACKR2 ACTA2 ADAM20 ADAT1 ADCYAP1R1 ADRA1B ADRB2 ADTRP AGGF1 AGRP AKAP5 ALDH7A1 ALOX12P2 ANGPT4 APOC3 AQP4 ASMTL-AS1 ATP2A2 ATP8B1
ATP8B4 ATXN8OS BIN3-IT1 C11orf21 C11ORF48 CA5A CA6 CADM3 CADM4 CAMP CARD14 CARD8 CASP5 CCDC30 CCDC92 CCR8 CD101 CDON CFAP46 CFHR2 CHP2 CHST4 CIB2 CIITA CMKLR2
CNR1 COMP CSPG5 CTBS CYP11A1 CYP2A7P1 CYP2D6 CYP3A43 CYRIB DDX51 DELE1 DENND6B DFFB DGCR11 DIAPH2 DIPK2B DKFZP434C153 DNM1 DOT1L DPF3 DRD2 DRICH1 EFCAB14 EFNA4 ELAC1
ELP6 EPM2A ERC1 ERCC4 ERCC8 ESR1 EYA3 F11 FADS2 FAM163A FAM224A FARP2 FBXO41 FCGR2C FEM1C FGF23 FKSG49 FLT4 FMO5 FN1 FOXD3 FOXN3-AS2 FRAS1 FRS3 FTH1P5
FUS G3BP1 GABRB2 GAL3ST4 GALR3 GATA2 GEMIN8 GJA3 GPATCH2L GPR157 GPR37L1 GPR4 GPR75 GRIA1 GRM6 GSTA3 H1-3 H2BC10 H2BC15 H2BC4 H2BC5 HAPLN1 HAUS6 HBB HCFC1
HDAC11 HDAC3 HES2 HEYL HLA-C HNRNPUL1 HOXA3 HR44 HS2ST1 HSPA4 HTR1A IFITM3 IFNA17 IFT54 INTS1 KCNA2 KCNJ5 KCNQ3 KDM5D KDM8 KHK KIF17 KIF5A KLHL21 KRT31
KRT38 LAMA4 LAMB4 LCAT LCP2 LHCGR LILRB4 LLGL2 LOC100127886 LOC100129648 LOC100131298 LOC100506571 LOC57399 LOC92249 LRRC3 MADCAM1 MAGEB4 MAP3K13 MAPK11 MAPK4 MC2R MCF2 MEPE MS4A5 NCR1
NECAB2 NEU3 NGLY1 NLK NMRK2 NR6A1 ODAD2 OGFOD3 OGFRL1 ONECUT2 OPRPN OR1D2 OR1G1 OR2H1 OR2S2 OR7A5 OR7E19P OTUD4 P2RY1 P2RY6 PADI3 PCBP3 PCDH11Y PCDHA5 PDE4C
PDPK1 PDPR PERP PGAP4 PGLYRP1 PKLR PLA2G5 POM121L2 POSTN PPP1R12B PPP1R17 PPP2R3A PRDM1 PRDM12 PRELP PRKY PROZ PRPF3 PRPF4 PRR11 PRR34 PSAT1 PTEN PTPRJ PWAR5
RAB26 RAB36 RABEP1 RAD51D RAI1 RASGRF1 RASL11B RBM26 RHBDL1 RING1 RNASEH1 RNF19A RPA4 RPL10A RSF1 S1PR2 SCN10A SCN2B SIGLEC5 SIK2 SLC25A30 SLC26A1 SLC2A11 SLC38A3 SLC66A2
SLC6A5 SNX29 SPATA6 SPMAP2 SRGAP3 SSTR4 ST3GAL5 ST8SIA3 STAMBPL1 SUMO3 TAAR3P TAF5L TASL TATDN2 TCP10L TECTA TEK TMEM8B TNFSF8 TNR TOM1L2 TPT1P8 TRPC7 TTTY15 UBA52
UBQLN3 UGGT1 ULBP1 USP9Y VPS52 VPS53 VSNL1 WNT2B WSCD1 XAF1 XCR1 YIPF4 ZBTB40 ZFY ZIM2 ZNF136 ZNF208 ZNF215 ZNF235 ZNF480 ZNF492 ZNF551 ZNF778 ZNF839 ZP2

Down-regulated or lower (300):
AHCYL1, DVL3, JPT2, MGAT3, SIX5, OXCT2, EYA4, ARL8B, PUM2, GPATCH1, METTL18, RPL18, KIN, BAZ2A, RPL30, MTF2, CLTC, TNFRSF13B, GPR25, RPLP0, GABARAPL2, RPL21, HSD17B14, FGD6, LAMTOR5,
GSDMD, NIN, DHX34, TNNT3, SERINC3, KRT3, SNX17, DUX1, KIF5B, RPIA, CT62, GAPDH, ARHGAP28, PVR, NR2F6, PLCH2, RTCB, CHD9, ATOSB, DPF2, SMAD5, CASK, ILK, CES1P1, MVP,
MS4A2, OTOR, SHH, PTOV1, NDUFA9, POMT2, KLF17P1, HMGXB3, CRELD1, GSTM1, KSR1, SNCG, DDX23, EGLN2, INSR, FN3KRP, CHPF, CRMP1, DXO, S1PR4, LINC02249, OLFML2B, POU6F1, NCOA4, GLI3,
SMU1, GALK2, RPS18, POFUT1, GET3, SCIN, UBL4A, DUS4L, ALG5, ABCF3, MYH13, PDE7B, TSC22D4, RALGAPB, UTP6, UBE3B, IST1, MED14, PSD, TCN2, FOXL1, HIC1, HOXD9, BOK, ALKBH4,
NUP205, PEX11B, HTR7P1, ATP6V0B, HCRTR1, TUG1, CEMIP2, JPH2, ASPA, TUBA8, SLC25A40, RBBP6, ADGRD2, ERP44, AAR2, TRAM2, NOP56, NDUFA1, CHRNA4, SERGEF, CLDN18, DNAJC24, MKRN7P, GIPR, IQCC,
ZNF614, EEIG1, ZDHHC24, ARPP19, THOC1, ERCC3, ZFP64, LRRC20, GTF3C3, RPL23A, EED, UBE3C, USP24, SP3P, COPS7A, CD22, SPIDR, PARG, BAHD1, RAF1, DMAC2L, ZBTB1, RPL13A, WDR37, BAAT,
AOC2, RBM5, PDE3A, SARS1, MAPK8IP3, DCAF10, C2CD5, JADE2, CYTH1, C14ORF56, ATP6V0D1, ATXN2L, CINP, MRPL16, LIG3, FABP2, SMG6, C3orf36, NOX5, LFNG, ALPG, GCFC2, SAMD14, ZNF592, TMUB2,
XPO6, GABARAPL3, HELZ, PTGIR, KCNC2, KLHL1, ANXA2P1, MRPL40, TRAPPC4, CDKN2A, CHST8, CDC123, GDNF, SLC16A8, PIGQ, TIMM10B, KIFC3, ACAA2, BAZ1A, APBB1, TUT1, NISCH, CDH20, ANKLE2, SATB1,
TTLL3, RPL10, TRBC2, RPL32, LARP4B, AGTPBP1, CAPN1, CAPN10, ATR, SRP72, WAPL, AFF3, NLRP1, ELAVL3, ME1, CHD3, CTDSP1, CRX, TRMT112, FOXO4, AIP, RPL9, DUSP21, ARFIP1, TLE6,
FAM182A, S100A13, ANXA13, GALNT6, PLSCR3, ITPR3, CHMP2B, PDCD5, BRMS1, ZNF205, DNTTIP2, SGCD, PSMB6, CENPT, PIWIL1, RPS23, VSX1, KDELR3, F2RL2, IPPK, TMEM120B, BANF1, LLPH, GJA9, SDK2,
PPARG, CLCN1, CXCL2, SLIT3, RNF114, PSMD11, STYXL1, PRAMEF10, RPL41, NOL10, PRKACG, RBM12B-AS1, MED8, GOSR2, CCNL1, TRDMT1, MPPED1, ERGIC3, SSTR5, PYGO1, EEF1A1, THYN1, MKLN1, BABAM1, TONSL,
SAA3P, MYL10, RNF187, HYAL2, AKAP4, MEF2D, PDGFRL, MEGF9, FEZF2, YJU2B, SBSPON, ZDHHC17, NDEL1, CCDC9, TUBG2, PRRC2B, SLC35F6, DNAAF8, NEU2, TBC1D13, MRPL41, KRT8, DST, CPLX2, RDH8

Gene list: STK36 knockdown 96h HEPG2
